Set: APOC1
Organism: Homo sapiens
Source: Harmonizome dataset CM4AI KOLF21J CRISPRi Gene Perturbation Atlas
Set type: gene perturbation
Association: gene-gene perturbation associations by differential expression of gene A following perturbation of gene B
Measurement: gene expression by RNA-seq
apolipoprotein C-I. The protein encoded by this gene is a member of the apolipoprotein C1 family. This gene is expressed primarily in the liver, and it is activated when monocytes differentiate into macrophages. A pseudogene of this gene is located 4 kb downstream in the same orientation, on the same chromosome. This gene is mapped to chromosome 19, where it resides within a apolipoprotein gene cluster. Alternatively spliced transcript variants have been found for this gene, but the biological validity of some variants has not been determined. [provided by RefSeq, Jul 2008] (NCBI Entrez Gene Database, 341)

Increased expression (223):
FGR, KNG1, HES7, KLK7, IRAG2, KCNK2, CEP295NL, GUCY2F, CCNO, ABCB11, TMEM229A, LHB, OR52B6, SMIM17, COL11A2, MINDY4B, PDE6C, FETUB, DMRTC1B, SLC6A4, SLC28A3, SLC6A3, OR2J2, CCDC68, OR10A4,
CARD18, FGD2, CASP4, MAGEA3, OR52H1, SLC23A1, RPEL1, WNT8B, LRRC61, HBZ, BHMT2, TAS2R19, PRDM13, LGALS2, CLEC5A, RLN3, CPB2, UBE2U, POSTN, TRPV5, BSX, C3orf22, GMFG, ACTL7A, CASP5,
TMC2, LOC107986837, JAML, RAB6D, TYROBP, ACER1, ZNF229, RHCG, CEACAM5, OR6F1, CHCT1, H2BW1, KRABD1, COXFA4L2, CIMIP4, H2BC12L, TRIM75, HOATZ, PPDPFL, TMEM270, SMPX, IL16, ACE2, BHLHA9, SCRT1,
LOC124903185, CLEC3A, SLC22A16, GPR6, TMEM212, TMPRSS11F, MYH13, KLRF2, LRRC72, PTH, C6, UTS2, SBSN, S100G, LSP1, CFAP45, PARP3, CHRNB2, ENDOU, NPAS4, CYP2C19, WNT7B, OR56B1, VWA3B, ISLR,
KISS1, CD80, SST, ATP6V0D2, CHRNA1, CLCA1, IL9R, ARGFX, WFDC8, POTEI, PPEF2, ITGBL1, TMEM132D, LRRC32, RBMXL2, OR56A3, CPSF4L, CLEC7A, PCP2, PRSS54, LRRIQ3, TBC1D28, WDFY4, MMP3, SLITRK1,
TMPRSS13, PASD1, NEUROD2, NEUROD1, CFP, MRLN, PRG2, EBI3, GSDMC, FGF4, KIAA1755, STEAP4, CHRNA10, CFI, LVRN, IRX5, TCN1, NLRP3, CRYBA2, OR1G1, NT5C1B, NT5C1A, SDSL, TPPP3, TGM7,
C20orf204, GPRASP1, MXRA5, IKZF3, RIMS4, CIMAP2, CAMK2B, KCNJ4, FABP6, COX11, SMARCA1, SERF2, SLIT3, CD164L2, POU3F1, MMUT, CCDC191, TCP1, MAP2K2, B3GNT7, SCARA3, IBA57, SEC14L6, CATSPERZ, GSE1,
PGM1, C4orf46, ABCD1, DDX21, HIPK4, ATXN7L3B, WIPI2, GSPT1, EPHX1, CEBPZOS, CDC123, HAUS6, SF3B1, PCYT1B, SLC35A1, LSM10, FASN, GMPS, NUP153, SLC5A2, INTS13, VPREB3, IQCN, GPR179, PDE7B,
SLC22A9, AIFM3, BAIAP3, IQGAP3, CUL3, SPDYE6, MYCL, SLC31A1, SRRD, APH1B, SPDYE18, DNAH17, LRRC27, ZNF322, UQCRFS1, DMD, PLEKHO2, GON7, IL11, KLHL34, FOXO6, OGFOD2, AFTPH

Decreased expression (123):
- TNS4 (tensin 4)
- MMP19 (matrix metallopeptidase 19)
- CFAP74 (cilia and flagella associated protein 74)
- CPED1 (cadherin like and PC-esterase domain containing 1)
- FXYD3 (FXYD domain containing ion transport regulator 3)
- ABCG8 (ATP binding cassette subfamily G member 8)
- RXFP1 (relaxin family peptide receptor 1)
- ZMYND12 (zinc finger MYND-type containing 12)
- ACE (angiotensin I converting enzyme)
- CBFA2T3 (CBFA2/RUNX1 partner transcriptional co-repressor 3)
- CLCNKB (chloride voltage-gated channel Kb)
- AGBL4 (AGBL carboxypeptidase 4)
- DPRX (divergent-paired related homeobox)
- ANXA9 (annexin A9)
- C2orf80 (chromosome 2 open reading frame 80)
- C11orf87 (chromosome 11 open reading frame 87)
- C11orf86 (chromosome 11 open reading frame 86)
- FNDC7 (fibronectin type III domain containing 7)
- B3GNT3 (UDP-GlcNAc:betaGal beta-1,3-N-acetylglucosaminyltransferase 3)
- IL5RA (interleukin 5 receptor subunit alpha)
- TM4SF20 (transmembrane 4 L six family member 20)
- HEATR9 (HEAT repeat containing 9)
- SH2D7 (SH2 domain containing 7)
- KCNA6 (potassium voltage-gated channel subfamily A member 6)
- KLHDC8A (kelch domain containing 8A)
- WNT16 (Wnt family member 16)
- IGSF22 (immunoglobulin superfamily member 22)
- RASD1 (ras related dexamethasone induced 1)
- SLC60A1 (solute carrier family 60 member 1)
- TM4SF19 (transmembrane 4 L six family member 19)
- TRIM7 (tripartite motif containing 7)
- STRC (stereocilin)
- NHLRC1 (NHL repeat containing E3 ubiquitin protein ligase 1)
- S100A14 (S100 calcium binding protein A14)
- EVI2A (ecotropic viral integration site 2A)
- VEGFD (vascular endothelial growth factor D)
- OR2A12 (olfactory receptor family 2 subfamily A member 12)
- ASIC1 (acid sensing ion channel subunit 1)
- MROH7 (maestro heat like repeat family member 7)
- CCP110 (centriolar coiled-coil protein 110)
- COX4I1 (cytochrome c oxidase subunit 4I1)
- ZNF598 (zinc finger protein 598, E3 ubiquitin ligase)
- ARHGEF40 (Rho guanine nucleotide exchange factor 40)
- GLA (galactosidase alpha)
- TRMT10A (tRNA methyltransferase 10A)
- SPRING1 (SREBF pathway regulator in golgi 1)
- HS1BP3 (HCLS1 binding protein 3)
- ACOT6 (acyl-CoA thioesterase 6)
- EFNB1 (ephrin B1)
- ACSL6 (acyl-CoA synthetase long chain family member 6)
- SLC5A5 (solute carrier family 5 member 5)
- UBAP2L (ubiquitin associated protein 2 like)
- PAK1IP1 (PAK1 interacting protein 1)
- APOC1 (apolipoprotein C1)
- RDH13 (retinol dehydrogenase 13)
- DR1 (down-regulator of transcription 1)
- SLC22A3 (solute carrier family 22 member 3)
- NDUFB1 (NADH:ubiquinone oxidoreductase subunit B1)
- H4C11 (H4 clustered histone 11)
- LYN (LYN proto-oncogene, Src family tyrosine kinase)
- LPP (LIM domain containing preferred translocation partner in lipoma)
- HMGCLL1 (3-hydroxy-3-methylglutaryl-CoA lyase like 1)
- TMEM92 (transmembrane protein 92)
- DHCR7 (7-dehydrocholesterol reductase)
- H3C1 (H3 clustered histone 1)
- PHF19 (PHD finger protein 19)
- SMPD4 (sphingomyelin phosphodiesterase 4)
- RBM43 (RNA binding motif protein 43)
- PARP8 (poly(ADP-ribose) polymerase family member 8)
- AKAP7 (A-kinase anchoring protein 7)
- NCALD (neurocalcin delta)
- NKTR (natural killer cell triggering receptor)
- KALRN (kalirin RhoGEF kinase)
- XIRP2 (xin actin binding repeat containing 2)
- GAB3 (GRB2 associated binding protein 3)
- SAPCD1 (suppressor APC domain containing 1)
- INSL6 (insulin like 6)
- RASGRF1 (Ras protein specific guanine nucleotide releasing factor 1)
- CNTN2 (contactin 2)
- NUDT18 (nudix hydrolase 18)
- PANO1 (proapoptotic nucleolar protein 1)
- MRO (maestro)
- MIXL1 (Mix paired-like homeobox)
- NOL7 (nucleolar protein 7)
- CERS1 (ceramide synthase 1)
- SCN4A (sodium voltage-gated channel alpha subunit 4)
- KIAA0319 (KIAA0319)
- GALNT12 (polypeptide N-acetylgalactosaminyltransferase 12)
- NRIP2 (nuclear receptor interacting protein 2)
- MLANA (melan-A)
- TULP2 (TUB like protein 2)
- LYSMD2 (LysM domain containing 2)
- SPDYE10 (speedy/RINGO cell cycle regulator family member E10)
- MRRF (mitochondrial ribosome recycling factor)
- RTKN2 (rhotekin 2)
- KCNIP2 (potassium voltage-gated channel interacting protein 2)
- AFP (alpha fetoprotein)
- TMEM54 (transmembrane protein 54)
- AAMDC (adipogenesis associated Mth938 domain containing)
- DHRS11 (dehydrogenase/reductase 11)
- STARD7 (StAR related lipid transfer domain containing 7)
- BMP1 (bone morphogenetic protein 1)
- ITGB8 (integrin subunit beta 8)
- PVR (PVR cell adhesion molecule)
- NHSL2 (NHS like 2)
- RXRA (retinoid X receptor alpha)
- HERPUD1 (homocysteine inducible ER protein with ubiquitin like domain 1)
- MPHOSPH6 (M-phase phosphoprotein 6)
- SNRPD2 (small nuclear ribonucleoprotein D2 polypeptide)
- EVI5 (ecotropic viral integration site 5)
- UBASH3B (ubiquitin associated and SH3 domain containing B)
- SBF1 (SET binding factor 1)
- SLC20A2 (solute carrier family 20 member 2)
- METTL2A (methyltransferase 2A, tRNA N3-cytidine)
- CHP2 (calcineurin like EF-hand protein 2)
- ACTR5 (actin related protein 5)
- ITGA2 (integrin subunit alpha 2)
- C2CD2L (C2CD2 like)
- CLEC11A (C-type lectin domain containing 11A)
- RGS7 (regulator of G protein signaling 7)
- DLC1 (DLC1 Rho GTPase activating protein)
- NDUFB10 (NADH:ubiquinone oxidoreductase subunit B10)
- P4HA3 (prolyl 4-hydroxylase subunit alpha 3)
